Organism: Homo sapiens
Source: Harmonizome dataset Tahoe Therapeutics Tahoe 100M Perturbation Atlas
Set type: drug perturbation
Association: gene-drug perturbation associations by differential expression of gene following drug perturbation
Measurement: gene expression by RNA-seq

Increased expression (100):
- CDH11 (cadherin 11)
- PDE4D (phosphodiesterase 4D)
- PDE10A (phosphodiesterase 10A)
- EFNA5 (ephrin A5)
- GDA (guanine deaminase)
- PCBP3 (poly(rC) binding protein 3)
- ADAMTS6 (ADAM metallopeptidase with thrombospondin type 1 motif 6)
- PSD3 (pleckstrin and Sec7 domain containing 3)
- CDH13 (cadherin 13)
- DST (dystonin)
- SPOCK1 (SPARC (osteonectin), cwcv and kazal like domains proteoglycan 1)
- SAMD4A (sterile alpha motif domain containing 4A)
- COL5A2 (collagen type V alpha 2 chain)
- PLCB1 (phospholipase C beta 1)
- ADGRD1 (adhesion G protein-coupled receptor D1)
- COL4A5 (collagen type IV alpha 5 chain)
- NRCAM (neuronal cell adhesion molecule)
- PDLIM5 (PDZ and LIM domain 5)
- EPB41L3 (erythrocyte membrane protein band 4.1 like 3)
- SMOC1 (SPARC related modular calcium binding 1)
- AGAP1 (ArfGAP with GTPase domain, ankyrin repeat and PH domain 1)
- IMMP2L (inner mitochondrial membrane peptidase subunit 2)
- RPH3AL (rabphilin 3A like (without C2 domains))
- DOCK4 (dedicator of cytokinesis 4)
- GRAMD1B (GRAM domain containing 1B)
- NALF1 (NALCN channel auxiliary factor 1)
- NPAS2 (neuronal PAS domain protein 2)
- MAML3 (mastermind like transcriptional coactivator 3)
- GLIS3 (GLIS family zinc finger 3)
- ADARB2 (adenosine deaminase RNA specific B2 (inactive))
- COL4A6 (collagen type IV alpha 6 chain)
- KYNU (kynureninase)
- PDE3A (phosphodiesterase 3A)
- EXOC4 (exocyst complex component 4)
- CDC42BPA (CDC42 binding protein kinase alpha)
- THSD4 (thrombospondin type 1 domain containing 4)
- PITPNC1 (phosphatidylinositol transfer protein cytoplasmic 1)
- AUTS2 (activator of transcription and developmental regulator AUTS2)
- SPTBN1 (spectrin beta, non-erythrocytic 1)
- AOPEP (aminopeptidase O (putative))
- EEF1A1 (eukaryotic translation elongation factor 1 alpha 1)
- RAD51B (RAD51 paralog B)
- RTN1 (reticulon 1)
- CTIF (cap binding complex dependent translation initiation factor)
- PRELID2 (PRELI domain containing 2)
- HSPA8 (heat shock protein family A (Hsp70) member 8)
- BCAR3 (BCAR3 adaptor protein, NSP family member)
- VPS13C (vacuolar protein sorting 13 homolog C)
- SMYD3 (SET and MYND domain containing 3)
- MDM2 (MDM2 proto-oncogene)
- TRIO (trio Rho guanine nucleotide exchange factor)
- LAMC1 (laminin subunit gamma 1)
- HDAC4 (histone deacetylase 4)
- DOCK5 (dedicator of cytokinesis 5)
- CTSC (cathepsin C)
- MACF1 (microtubule actin crosslinking factor 1)
- SLC2A13 (solute carrier family 2 member 13)
- ATXN1 (ataxin 1)
- SLC7A2 (solute carrier family 7 member 2)
- CHL1 (cell adhesion molecule L1 like)
- ANKRD36 (ankyrin repeat domain 36)
- RABGAP1L (RAB GTPase activating protein 1 like)
- TUSC3 (tumor suppressor candidate 3)
- CTNND2 (catenin delta 2)
- ALPK2 (alpha kinase 2)
- WWTR1 (WW domain containing transcription regulator 1)
- BCAS3 (BCAS3 microtubule associated cell migration factor)
- PTPRM (protein tyrosine phosphatase receptor type M)
- EXT1 (exostosin glycosyltransferase 1)
- UTY (ubiquitously transcribed tetratricopeptide repeat containing, Y-linked)
- PTEN (phosphatase and tensin homolog)
- TBXT (T-box transcription factor T)
- CSGALNACT1 (chondroitin sulfate N-acetylgalactosaminyltransferase 1)
- DCBLD2 (discoidin, CUB and LCCL domain containing 2)
- ANKRD11 (ankyrin repeat domain 11)
- GPRIN3 (GPRIN family member 3)
- ZNF462 (zinc finger protein 462)
- SFPQ (splicing factor proline and glutamine rich)
- FNDC3B (fibronectin type III domain containing 3B)
- MAPK8 (mitogen-activated protein kinase 8)
- SLC7A11 (solute carrier family 7 member 11)
- TBC1D8 (TBC1 domain family member 8)
- RLIM (ring finger protein, LIM domain interacting)
- COL8A1 (collagen type VIII alpha 1 chain)
- CACNA2D3 (calcium voltage-gated channel auxiliary subunit alpha2delta 3)
- FBXL17 (F-box and leucine rich repeat protein 17)
- PDE1C (phosphodiesterase 1C)
- EIF4B (eukaryotic translation initiation factor 4B)
- VPS13B (vacuolar protein sorting 13 homolog B)
- METTL15 (methyltransferase 15, mitochondrial 12S rRNA N4-cytidine)
- SERPINB11 (serpin family B member 11)
- LIMCH1 (LIM and calponin homology domains 1)
- PDE7B (phosphodiesterase 7B)
- ADGRB3 (adhesion G protein-coupled receptor B3)
- MTR (5-methyltetrahydrofolate-homocysteine methyltransferase)
- TBC1D22A (TBC1 domain family member 22A)
- EXOC6B (exocyst complex component 6B)
- IGF1R (insulin like growth factor 1 receptor)
- RALGAPB (Ral GTPase activating protein non-catalytic subunit beta)
- UTRN (utrophin)

Decreased expression (100):
- GAPDH (glyceraldehyde-3-phosphate dehydrogenase)
- HSP90B1 (heat shock protein 90 beta family member 1)
- VIM (vimentin)
- TMSB10 (thymosin beta 10)
- PTMA (prothymosin alpha)
- HSPA5 (heat shock protein family A (Hsp70) member 5)
- FTL (ferritin light chain)
- RPS6 (ribosomal protein S6)
- TPT1 (tumor protein, translationally-controlled 1)
- CD55 (CD55 molecule (Cromer blood group))
- RPLP1 (ribosomal protein lateral stalk subunit P1)
- CXCL8 (C-X-C motif chemokine ligand 8)
- RPS8 (ribosomal protein S8)
- RPS12 (ribosomal protein S12)
- RPL12 (ribosomal protein L12)
- NAP1L1 (nucleosome assembly protein 1 like 1)
- RPS19 (ribosomal protein S19)
- RPS24 (ribosomal protein S24)
- PABPC1 (poly(A) binding protein cytoplasmic 1)
- RPL37A (ribosomal protein L37a)
- RPL26 (ribosomal protein L26)
- RPL31 (ribosomal protein L31)
- RPS23 (ribosomal protein S23)
- RPL35A (ribosomal protein L35a)
- HSPD1 (heat shock protein family D (Hsp60) member 1)
- NUCKS1 (nuclear casein kinase and cyclin dependent kinase substrate 1)
- RPLP0 (ribosomal protein lateral stalk subunit P0)
- B2M (beta-2-microglobulin)
- RPL19 (ribosomal protein L19)
- MT2A (metallothionein 2A)
- S100A6 (S100 calcium binding protein A6)
- HSP90AA1 (heat shock protein 90 alpha family class A member 1)
- RPS3 (ribosomal protein S3)
- S100A10 (S100 calcium binding protein A10)
- EIF1 (eukaryotic translation initiation factor 1)
- GNAS (GNAS complex locus)
- RPL23 (ribosomal protein L23)
- PGK1 (phosphoglycerate kinase 1)
- CANX (calnexin)
- EIF4A1 (eukaryotic translation initiation factor 4A1)
- RPL36A (ribosomal protein L36a)
- SLC2A3 (solute carrier family 2 member 3)
- TFPI2 (tissue factor pathway inhibitor 2)
- RPS14 (ribosomal protein S14)
- RPS27A (ribosomal protein S27a)
- RPL7A (ribosomal protein L7a)
- NDRG1 (N-myc downstream regulated 1)
- RPL11 (ribosomal protein L11)
- RACK1 (receptor for activated C kinase 1)
- RPL34 (ribosomal protein L34)
- HSP90AB1 (heat shock protein 90 alpha family class B member 1)
- RPS29 (ribosomal protein S29)
- RPLP2 (ribosomal protein lateral stalk subunit P2)
- RPL9 (ribosomal protein L9)
- SRGN (serglycin)
- RPS27 (ribosomal protein S27)
- CYP1B1 (cytochrome P450 family 1 subfamily B member 1)
- TM4SF1 (transmembrane 4 L six family member 1)
- SLC25A5 (solute carrier family 25 member 5)
- ACTG1 (actin gamma 1)
- RPL36 (ribosomal protein L36)
- RPS25 (ribosomal protein S25)
- P4HB (prolyl 4-hydroxylase subunit beta)
- PDIA3 (protein disulfide isomerase family A member 3)
- RGS2 (regulator of G protein signaling 2)
- DDIT4 (DNA damage inducible transcript 4)
- VDAC1 (voltage dependent anion channel 1)
- ERO1A (endoplasmic reticulum oxidoreductase 1 alpha)
- RPL37 (ribosomal protein L37)
- HLA-A (major histocompatibility complex, class I, A)
- UBC (ubiquitin C)
- RPS4X (ribosomal protein S4 X-linked)
- RPS21 (ribosomal protein S21)
- CALM1 (calmodulin 1)
- RPS16 (ribosomal protein S16)
- IGFBP3 (insulin like growth factor binding protein 3)
- LDHA (lactate dehydrogenase A)
- HILPDA (hypoxia inducible lipid droplet associated)
- PDGFA (platelet derived growth factor subunit A)
- WSB1 (WD repeat and SOCS box containing 1)
- SCD (stearoyl-CoA desaturase)
- RPL35 (ribosomal protein L35)
- RBPJ (recombination signal binding protein for immunoglobulin kappa J region)
- MORF4L2 (mortality factor 4 like 2)
- RPL32 (ribosomal protein L32)
- ELL2 (elongation factor for RNA polymerase II 2)
- PDIA6 (protein disulfide isomerase family A member 6)
- TPI1 (triosephosphate isomerase 1)
- SEPTIN7 (septin 7)
- TOP2A (DNA topoisomerase II alpha)
- RPL13A (ribosomal protein L13a)
- RPS13 (ribosomal protein S13)
- RPS17 (ribosomal protein S17)
- STC1 (stanniocalcin 1)
- RPL5 (ribosomal protein L5)
- HLA-B (major histocompatibility complex, class I, B)
- NPM1 (nucleophosmin 1)
- BASP1 (brain abundant membrane attached signal protein 1)
- IER3 (immediate early response 3)
- PFN1 (profilin 1)

Gene list: Macitentan_NCI-H460
Macitentan perturbation in NCI-H460 cell line (Tahoe Therapeutics)
